Organism: Homo sapiens
Source: CM4AI KOLF21J CRISPRi Gene Perturbation Atlas, Harmonizome

Up-regulated genes (258):
ABCA4, ABCC11, ABCG4, ABCG8, ACTL8, ACVR1, ADAM18, ADGRA1, ADH1A, AGTR1, ALX3, ALX4, AMIGO1, ANGPTL8, ANK2, ANKRD36C, APBB3, APOB, AQP1, ARSF, ART1, ART4, B3GNT8, BLNK, C16orf82,
C1orf162, C1orf87, C20orf144, C5AR2, C7orf57, CACNA1S, CAPN14, CAPN9, CCN6, CD6, CD8A, CEACAM8, CEP85L, CFAP119, CHRD, CHRFAM7A, CHRND, CITED1, CLCNKA, CLDN2, CLIP3, CMC2, CMTM5, COL6A5, COPZ2,
COQ5, CPEB4, CTF1, CTXN2, CXCR4, CYBB, DAND5, DCAF12L2, DCAF4, DEPP1, DGAT1, DICER1, DKK2, DMRTB1, DNAAF1, DNAI2, DOK7, DPRX, DQX1, DRC1, DUSP9, DYDC1, EFCAB9, EGR2, EQTN,
ERAS, ESPNL, FAAP20, FAM209B, FAM90A12, FGR, FIMP1, FOXA2, FOXD1, FOXS1, GADL1, GBX1, GCOM1, GFI1B, GGA1, GGT5, GPX2, GSDMC, GTF2IRD2B, H2AC1, H3-7, H3C14, H4C1, HNF1A, HTR1B,
HTR6, IFIT5, IGSF22, IL10RA, IL12RB1, IL15, INSYN1, ISM2, ITGAM, JSRP1, KCNF1, KCNT1, KLHDC1, KLHL13, KRTAP10-1, KY, LASP1NB, LCN1, LCN2, LKAAEAR1, LRRC36, LRRC55, LRRC74B, LRRN4, LRTM2,
LTA, LY6H, MAGEB2, MAPK1, MBLAC1, MEIG1, MEIS1, MID1, MKRN2OS, MS4A15, MSTO1, MTFMT, MTFR2, MYO5B, MYOZ2, NACA2, NAT2, NDRG1, NFAM1, NFE2, NOL3, NPIPB15, NR1I3, NR4A3, NT5C1A,
OAS1, ODAPH, OPRK1, OPRL1, OR1L6, OR2A25, OR8J1, OTOP2, OXGR1, P2RX7, PAG1, PAGE4, PANX3, PCDHA2, PCDHA6, PCDHGA4, PCSK4, PLBD2, PLK5, PLLP, PNMA8C, PNPLA1, PPM1L, PRB3, PRELP,
PRICKLE4, PROSER1, PRSS54, PRXL2C, PSG8, PTPRB, PXDC1, RAB1A, RAB5B, RASD1, RASSF10, RPIA, RTL9, SCARA3, SDS, SDSL, SERPINB8, SERPINE3, SH2D6, SIRPB2, SLC30A10, SLC30A9, SMIM35, SMIM5, SMPX,
SNX21, SOWAHB, SOX17, SP5, SPACA5, SPMAP1, SPMIP1, SRR, STAB1, STAP1, STAP2, SV2B, TACR2, TBL3, TBXA2R, TCP11L1, TENT5D, TEX14, TFAP2A, TIGD6, TMC2, TMEM102, TMEM176B, TMIE, TMPRSS11D,
TMPRSS13, TNFAIP3, TNFSF10, TPSB2, TRPM5, TRPV6, TSPAN19, TXNDC8, UBE4B, UNC93A, USP26, VCX3A, VSIR, VXN, WDR11, WFDC13, WFDC8, WIPF1, WNT8B, XK, YAF2, ZAR1, ZG16, ZMYND12, ZMYND15,
ZNF285, ZNF438, ZNF503, ZNF524, ZNF703, ZNF831, ZNF878, ZPBP

Silenced gene: PROM2
